Set: sulfametoxydiazine-5732
Species: Homo sapiens
Database: Harmonizome dataset CMAP Signatures of Differentially Expressed Genes for Small Molecules
Set type: small molecule perturbation
Association: gene-small molecule associations by differential expression of gene following small molecule perturbation
Measurement: gene expression by microarray

Increased expression (98):
PDCD2, NR5A2, RUNX1T1, MPPED2, ADGRA2, TNFRSF13B, CNR2, CR1, PRB1, SARM1, ERG, ALDOB, SCAND2P, ESR1, EGR2, GRIP2, E2F4, CASP10, BUB1, CD177, PPARD, CREB3L1, KCNMA1, ELF5, DUSP2,
PLAG1, XPNPEP2, SERHL2, CD247, VAMP1, ADAMTS13, GPR15, CROCC, TIMELESS, CDO1, FKBP1B, CDKN1C, PLCH1, C19orf73, HIF3A, HTR1F, RGS16, NFKB2, CLCN7, PSG4, DNAI2, TMEM80, CLEC4E, PTAFR, CMKLR2,
NCOR2, TSSK2, GZMB, THBS4, GRIN1, CYP2A6, PPP5C, MYF5, PDE4D, PRKAR2B, ZNF518A, TMOD1, ST3GAL5, TSPAN7, HSPA12A, DIO2, DMWD, KMT2A, COL14A1, DRC4, CYP24A1, GPRC5B, PHEX, MST1L, ARL2BP,
ACSS3, SASH3, NF1, GPM6A, CHAT, CNPY4, CYP2C9, BACH1, WDR55, RNF126P1, DNAJC4, ATAD5, PLEKHG3, GLE1, ARG1, SLC25A30, ZXDB, NR0B1, HNRNPA3P1, CA12, GPX3, SBNO1, TM4SF5

Decreased expression (99):
HIRA, ZFHX3, EPHB6, CCZ1B, KLF2, MAPK12, MAPK3, SH3GLB2, BTC, C1R, CNGB3, PLEKHO2, RNF31, SREK1IP1, SCARA3, PGPEP1, CHM, LRFN3, BICRA, ATP13A2, ZNF571, ZNF286A, BGLAP, ZNF747, WDR4,
ABHD17B, LRP3, RNF2, TAOK3, PHC1, OVGP1, SKA1, SCN9A, PLCB3, ACTG2, CAMK1, AXIN1, MYL12B, STARD3, SCML2, ZNF442, TMEM209, BDH1, KIAA0894, BAHD1, H3C8, SPRYD7, KLF11, GNAZ, ZNF253,
SNAPC2, PTPN9, NPFFR1, GTF3C5, PPP1R3C, TAGLN, RPL23AP32, FUT1, ADAP2, VGF, MFGE8, TRAPPC14, SDC3, PLD3, NINJ1, H2AC13, PLCD1, ZMAT3, ACADSB, RNF125, YY2, SH2D2A, FGF13, DBR1, KLF3,
ANKRD27, MANBA, GDPD3, CCDC106, A1CF, ZNF34, ALPK1, PITPNM1, TAF13, FGD6, MYLK, RAB3A, PLAAT4, CORT, MAP3K6, BAX, CREB5, PCOLCE, CNNM4, ATG16L1, VN1R1, CEP295, CYP2R1, SIX1
